Set: PAK2 knockdown 96h MCF7
Species: Homo sapiens
Database: Enrichr library L1000 Kinase and GPCR Perturbations
Set type: genes differentially expressed after knockdown, knockout, mutation or overexpression of the named gene
Resource: https://clue.io/

Up-regulated or higher (300):
ABCD1 ABO ACACB ACTL7A ADAM28 ADAP2 ADGRF1 ADIPOQ ADRA1D ADRA2C ADRB2 AGFG1 AGPAT4 AIPL1 AKAP13 AKR7A2 ALG13 ANGPTL7 ANXA2P2 AP4M1 APOC4 APOO AQP1 ARHGEF2 ARSF
ASAH1 ASCL1 ASH1L ATXN7L1 B9D2 BAG2 BARX1 BBS9 BEST1 BMP6 BPI BTN2A3P BTNL3 C22orf31 CA5BP1 CACNA1B CANT1 CARD10 CCDC70 CCDC90B CCL23 CCL25 CCNA1 CD3G CD82
CD84 CEACAM8 CENPB CEP152 CER1 CGREF1 CHD1L CLDN18 CLEC3B COQ8B CPSF1 CRTC1 CRYZ CSF2RA CSH2 CSNK1D CTAGE11P CYP4F12 CYTIP DDX49 DGUOK DNAJC12 DNM2 DPY19L1P1 DTX2P1-UPK3BP1-PMS2P11
DUX4L8 EED EEIG1 EIF2B5 EIF3M ELAC1 ELL EPB41L4A-DT EPHB3 EPM2A ERCC2 ERI3 ETFB FETUB FGF21 FHL3 FHOD1 FNDC11 FNDC4 FOSL2 FOXD2 FOXD3 FPGT G3BP1 GABPA
GABRA2 GABRA5 GFRA2 GGTLC2 GLRB GNAI1 GNAT1 GNRH2 GP1BB GPATCH8 GPER1 GPR27 GSTM5 GUCA1A H2AC15 H2AC18 H2BC12 H2BC12L H4C7 HAP1 HCG9 HCN2 HDAC2 HDLBP HERPUD1
HINFP HK2 HMGXB3 HOXA5 HOXA6 HOXB9 HSPA9 HTATSF1 IARS2 IGF2-AS IGLL1 IGSF9B IKZF4 INE1 INF2 INSIG1 ITIH4 JAM2 JUND KAT6B KCNA3 KCNH1 KCNH4 KCNJ9 KCNK5
KCNQ1DN KCNQ4 KLC2 KPNA5 KRT19P2 LAMA1 LCN1 LGI2 LINC00260 LOC100130741 LOC100131532 LOC100507424 LOC202181 LOC647070 LPIN1 LRCH1 LRIT1 MACF1 MAGT1 MAP3K10 MAP3K19 MAP3K3 MAPKAP1 MCOLN1 MED16
MGAT4B MIA MMD MOSPD2 MRNIP MRTFA MTG1 MYRF N4BP2L2-IT2 NAGLU NDOR1 NFIL3 NOS1 NOTCH1 NOTCH3 NPEPL1 NR3C1 NXPH3 OCEL1 OGDHL OPA3 OR2F1 P2RX3 PACSIN3 PAK1
PALM PCDHA5 PCDHGA11 PCOLCE2 PDIA6 PDLIM4 PGAP2 PHF21A PLCB3 PLEKHA8P1 PLEKHG3 POLR3G POM121L2 PPP1R16B PPP2R5A PPP2R5E PPY2P PRDM12 PRKCD PRKCG PRKCZ PROX1 PSME1 RAI1 RARB
RASA3 RASGRP2 RBM28 RBP4 RFX1 RGS1 RNF31 RPA4 RPIA RPS2P45 RPS3A RPS6KB2 RREB1 RTCA RXYLT1 SAP30L SCIN SCNN1D SEPTIN6 SERPINH1 SETD1A SIGLEC5 SIGLEC9 SIRPB1 SLC10A3
SLC15A1 SLC18A3 SLC25A14 SLC25A17 SLC26A1 SLC38A12 SLC6A7 SMIM14 SNX2 SPP1 ST8SIA2 SUSD6 TAX1BP1 TBR1 THAP3 THRB TLE6 TNFRSF14 TNXB TPPP TSC22D3 TSC22D4 TSPAN15 TSPYL1 TTI2
TTLL3 TTLL7 TXNRD1 USP29 UTP14A VPREB1 VPS11 VPS9D1 WDR44 WIF1 XPNPEP3 YIPF2 ZBTB7B ZC3H7B ZFAND6 ZMAT5 ZMYM2 ZNF207 ZNF277 ZNF292 ZNF335 ZNF35 ZNF518A ZNF721 ZZEF1

Down-regulated or lower (300):
OR5I1, RPL23, CNN2, TMEM109, KCTD3, ALDOC, CEP43, ADGRA2, SYN3, CASP8, GINS1, ZNF696, TMSB15A, MPP3, GPR85, MKS1, NUFIP1, CDX4, EFS, TNP2, IFT46, IGHG1, TATDN2, HYDIN, IL3,
ADH5, SLC1A6, ADRM1, TMEM204, ZNF780B, PAQR6, NPR2, DUT, DRG1, LOC79999, ASCL3, LOC51145, TRIP4, SLC25A30, GP6, TYRO3, DMC1, PGM5, AMBRA1, RND3, ELOA2, LPCAT3, SARDH, CSE1L, GRIN2B,
NIPBL, SUPT6H, SMARCAL1, NRXN1, SEMA3C, TMEM238L, NDUFS2, DYRK1A, SLC13A1, ADRA1A, KLF11, YWHAH, HCRTR2, CTNNAL1, NEIL1, KMT2D, RRP8, NT5M, IFNA16, GSN-AS1, LOC100506168, TTBK2, CEP72, STAT5B, ATP2B3,
OSBP2, MCF2, CCAR2, KIF22, NIN, PRSS1, PDXDC1, TRAF2, OR1A1, KLHL18, EIF5, SLC22A2, DCLK2, TLK2, ERC2-IT1, FEN1, WIPF2, CNTN1, ZSWIM1, KRT8P12, ESD, PRKACG, ZIM2, ANKRD53, GPATCH2L,
TOMM22, GRIK2, UBE2D1, MORC3, NSUN7, POU4F3, ATN1, CAPN10, ETV2, MUC16, USP49, KCND3, HNRNPUL2, PHLPP1, TECTA, C8B, GDF3, ADCY10, KCMF1, SGCB, NUP85, EPOR, MTCL2, CAMK1G, APEX2,
TRMT9B, MAGEB1, RFX3, AFF2, CYP2U1, IFNA14, PCDH11X, SLC25A38, LOC100131510, OR10H3, RPS24, LINC00574, TUBGCP5, MS4A5, PDZD7, KCNV2, SENP2, FBXO40, SNU13, YY2, KRTAP2-4, FGF5, PSMC3, HGH1, TEX12,
CDR2, CTAG2, CUL3, LRRFIP2, CPNE6, SMR3A, KCNAB1, C8A, PARP2, OPN1SW, NOX3, SOCS3, RPL13A, UTP3, FAM20B, UBC, P2RX6, ASIC4, FABP2, FAM186A, NPY2R, TRPC5, RTF1, TFF1, TTTY14,
NECTIN3, MAP4K2, BPNT1, KIR3DS1, CPS1-IT1, MYBPC2, POLM, TPI1, TIAM2, STAT6, SHMT2, FGF2, SHPK, SORBS3, CACNA1G, IFNA7, CENPF, CDH8, TAF1B, OR10J1, TIPRL, RS1, TSG101, KRT36, GNL3LP1,
GAPDH, EIF3J, RAB11FIP3, NCOR1, ARHGEF26, NOP14-AS1, CARS1, G6PC2, LCMT2, ASIC1, PRUNE1, ANKRD34C, GPR135, CRISP1, OR2J2, LINC01587, F10, KRAS, RAD54B, DEFA6, CADM4, FSHR, CXCL2, RPL7, BMP15,
AP1S1, CISD1, TCP10L3, ZNF157, ISCA1, NCKIPSD, KRTAP4-7, ARC, IFNA10, GRM5, SIRPG, KIAA0509, AOX1, OR11A1, RNF41, PSMB4, F2RL3, PTGS2, PDIA4, ARMCX2, SETD5, MAP4K5, LRRC41, LOC441601, EOGT,
PVT1, PSME3IP1, CCDC28B, PPP1R14D, MED24, ADGRV1, EPB41, MLEC, PRO2012, MCM3AP, SRSF5, KPNA3, TNFRSF11A, PCBP2, TAS2R13, ARID4B, SLC24A2, MAGEA12, RPS6, KRT35, CNOT2, ZMYM4, SRD5A1, MAGEC2, RHOBTB2,
SRRD, COG2, ITGB1BP2, RPS6KA6, MRE11, SPACA1, ATG10, HERC3, FANCG, ZNF154, PRDM5, HS3ST3B1, RDH8, OXT, MEG3, TUBA8, CHAT, TRABD, SLC38A1, IFNA4, PGRMC1, GAS8-AS1, UBL4A, UTY, GABRA6
